CPC013 PC3 24H-BRD-K18163752-10.0
Homo sapiens, Enrichr library LINCS L1000 Chem Pert

Set type: genes differentially expressed after treatment with a drug or compound
Resource: https://clue.io/

Up-regulated or higher (35):
EDA, GOLGB1, CTRB2, CHCHD7, APOE, CD81, AURKB, PHKB, CENPN, DDB2, DTL, ANKRD12, PTK2B, CLN3, VIPAS39, SNCA, SGF29, CD93, GYS1, CYP2R1, ERAP1, EMC7, CEP72, PRKAG2, ATP1A1,
EDEM2, ZNHIT2, CGGBP1, HSD17B11, AKAP13, CRBN, CCKAR, ATAD2, CREB1, ZNF148

Down-regulated or lower (30):
- ACTR5 (actin related protein 5)
- ALDH9A1 (aldehyde dehydrogenase 9 family member A1)
- ALDOA (aldolase, fructose-bisphosphate A)
- ARL1 (ARF like GTPase 1)
- ATP6V1D (ATPase H+ transporting V1 subunit D)
- ATP8B4 (ATPase phospholipid transporting 8B4 (putative))
- BCAR3 (BCAR3 adaptor protein, NSP family member)
- BCL6 (BCL6 transcription repressor)
- C2CD2 (C2 calcium dependent domain containing 2)
- CAPN9 (calpain 9)
- CDC16 (cell division cycle 16)
- CENPA (centromere protein A)
- CHPF2 (chondroitin polymerizing factor 2)
- CLEC1B (C-type lectin domain family 1 member B)
- COLGALT2 (collagen beta(1-O)galactosyltransferase 2)
- COX5B (cytochrome c oxidase subunit 5B)
- COX6A1 (cytochrome c oxidase subunit 6A1)
- CPSF7 (cleavage and polyadenylation specific factor 7)
- CTSE (cathepsin E)
- DDX5 (DEAD-box helicase 5)
- DTX2 (deltex E3 ubiquitin ligase 2)
- ERBB2 (erb-b2 receptor tyrosine kinase 2)
- FGFR2 (fibroblast growth factor receptor 2)
- FOLH1 (folate hydrolase 1)
- FXYD3 (FXYD domain containing ion transport regulator 3)
- GUCY1A2 (guanylate cyclase 1 soluble subunit alpha 2)
- HUWE1 (HECT, UBA and WWE domain containing E3 ubiquitin protein ligase 1)
- KCND3 (potassium voltage-gated channel subfamily D member 3)
- SMC4 (structural maintenance of chromosomes 4)
- TIMM17B (translocase of inner mitochondrial membrane 17B)
